Organism: Homo sapiens
Source: Harmonizome dataset CMAP Signatures of Differentially Expressed Genes for Small Molecules
Set type: small molecule perturbation
Association: gene-small molecule associations by differential expression of gene following small molecule perturbation
Measurement: gene expression by microarray

Increased expression (100):
FBXO42, DDX3X, PHF21A, ITSN1, CHAC1, GPX2, SCAMP4, NRGN, SLC25A44, MAGED2, PCIF1, LEFTY2, YIPF2, HK2, E2F1, ARL4C, TDRD3, GNA11, IRGQ, ZBED1, MIR9-1HG, UBE2O, TRA, PRB1, FSCN1,
CD101, PAPOLG, ICAM2, TMEM62, DST, ACSL6, ALDH6A1, YLPM1, NHEJ1, TMED7, SUPT6H, SAT1, TMEM45A, IVD, ZFYVE16, CELA3B, VWA8, DIP2C, GDPD3, KATNB1, SPTB, ARRB2, TCL1A, WWP2, ARR3,
ERCC8, RPAP1, HEMK1, HIGD2A, FCGR2C, MED27, ARMC6, KDELR3, ATXN2L, TCP11L1, AXIN1, BRAP, MED13L, MYL6, KLF6, CAMK1G, MCM3AP-AS1, CETN1, MAGOH2P, CREM, TRIM29, APOC4, ABHD2, RGS1, BICRA,
PVT1, TBCD, MTCL2, ZNF335, WDR13, SLC22A4, XYLT2, RAC3, CBY1, SKIC8, ACAN, SLCO3A1, MFSD11, APAF1, GOLGA2, C4BPA, COL1A1, PDCD6, HEXA, COL4A2, UBOX5, PAPPA2, ESRRA, MYL4, CD82

Decreased expression (100):
ABCB7 ABT1 ALPK1 ANXA2P2 AP1B1 APPL1 ATXN2 B3GNT1 BAX BPI C2orf42 CDCA3 CEPT1 CHRNB2 CIC CLPB CLPX COX7A2 CPOX CTR9 CWC25 DBR1 DENND4A DYNC1LI1 ERCC2
FANCL FBXO46 FBXW4 FNDC3B GBA1LP GPN3 GPR21 GRM6 GTF2F2 H1-4 H2BC21 H2BC7 HIRA KAT7 KRI1 LINC00339 LOC642236 LRRC37A2 LXN LZTFL1 MACIR MCM9 MMACHC MTERF1 MUL1
NEDD8 NPIPB15 NSUN3 OPHN1 OVGP1 P2RY6 PAK1IP1 PALS2 PAN2 PCTP PDZD8 PEMT PEX26 PIM1 PLCD1 POTEKP PSTPIP1 RBM41 RBM4B RIC8A RPP38 SCYL2 SLC1A5 SLC39A7 SNX11
SPX TBL1XR1 TCTN2 THG1L TMEM115 TMEM168 TMEM186 TMEM230 TMPRSS6 TRAPPC12 TRIM21 TSR2 TTC23 TUBA3C UNKL USB1 WDR41 WDR46 WT1-AS XAF1 YIPF3 ZCCHC8 ZKSCAN3 ZNF217 ZNRD2

Set: naloxone-2006
